Gene set: CPC009 MCF7 6H-BRD-K25320246-10.0
Species: Homo sapiens
Database: Enrichr library LINCS L1000 Chem Pert
Set type: genes differentially expressed after treatment with a drug or compound
Resource: https://clue.io/

Up-regulated or higher (28):
ADRA1A, ARL6IP1, AURKA, BAZ2A, CACYBP, CAPZA2, CASP6, CEP85, COLGALT2, DIPK2B, DNAH3, DNAH9, DUSP7, EFHD1, ELK4, ITFG2, KIF1B, LHX1, LHX2, LSM14A, MARS1, NFATC3, PRPF18, SCAF4, SPPL2B,
SPR, SRC, TNK2

Down-regulated or lower (28):
ABCA5, AP3S2, APC, ATG12, B9D2, BABAM2, BCAT1, CCDC33, CCDC40, CD44, CEP164, CEP72, CLN8, GM2A, HUS1, IL22RA1, INHBE, ITGA2B, ITGB5, KRT12, P2RY14, PPID, PPP1R17, RBCK1, SERPINA6,
ST3GAL5, STAMBP, UGDH
